Organism: Mus musculus
Source: Enrichr library Drug Perturbations from GEO
Set type: genes differentially expressed after treatment with a drug or compound
Resource: http://www.ncbi.nlm.nih.gov/geo/

Up-regulated or higher (271):
5730409E04Rik, Abhd3, Actb, Actr3, Adnp, Akr1a1, Alad, Ap2s1, Apod, Apold1, Aqp4, Arrdc3, Arxes2, Atp1a2, Atp5f1c, Atp5f1d, Atp5mf, Atp5pb, Atp5pd, Atp5po, Atp6v1f, B2m, Basp1, Btg2, Camk2g,
Capza2, Cbln3, Cbx3, Cd81, Cdhr1, Chmp2a, Chmp4b, Cirbp, Cox14, Cox5a, Cox6c, Cox7a2, Cpe, Csrp1, Cst3, Cyc1, Dbi, Dbp, Dctn6, Ddit4, Degs1, Dnajb14, Dusp1, Dync1i1, Eef1b2,
Eid1, Eif3f, Ep300, Epb41l3, Erh, Fabp5, Fabp7, Fam98b, Fbxo34, Fkbp3, Fnta, Fos, Ftl2-ps, Fus, Gad1, Gars1, Gatm, Gfap, Gh, Gja1, Glod4, Cycs, Gm10221, Gm10268, Gm12191,
Gm12508, Gm14419, Gm16374, Gm16409, Gm2710, Gm3150, Gm3373, GM3601, Gm4076, Gm5643, Gng4, Golga7, Gpm6a, Gprc5b, Gpsm1, Gstm5, Gstp1, Gtf2a2, H2az1, H3f3b, H3f5, Haghl, Hars1, Hba-a2, Hbb-b1,
Hint1, Hmgb3, Hmgn2-ps1, Hnrnpa0, Hnrnpab, Hnrnpdl, Id2, Idh3g, Il33, Itgb8, Itm2a, Itm2c, Kcnj10, Lamp1, Lamtor1, Lamtor3, Laptm4b, Ldhb, Lgalsl, Lgi4, LOC100048552, LOC100503721, LOC100504949, LOC630855, Lxn,
Lysmd1, Malat1, Mdh2, Mef2c, Meis2, Mela, Mff, Morf4l1, Morf4l2, Mpc1, Pfn2, Mrpl12, Mt1, Mt2, Mtres1, Myl12b, Nae1, Nap1l5, Napb, Ndfip1, Ndufa12, Ndufa13, Ndufb3, Ndufb4c, Ndufb5,
Ndufb6, Ndufb8, Ndufc1, Ndufs3, Ndufs6, Ndufv2, Nedd8, Nefh, Negr1, Nfkbia, Nfu1, Nipa1, Nrep, Nsfl1c, Oaz1, P4htm, Pacsin2, Park7, Pbx3, Pebp1, Pgrmc1, Pigp, Plekhb1, Plp1, Pnpo,
Ppa2, Ppp1r1a, Prdx1, Prdx2, Mbp, Prl, Prom1, Psat1, Psenen, Psma2, Psma7, Psmb4, Psmb5, Psmb7, Ptn, Qdpr, Rab3b, Rabac1, Rad21, Ramac, Rasgef1b, Rbm3, Rbx1, Resp18, Rheb,
Rhob, Rnd2, Romo1, Rpl13, Rpl13a, Rpl22l1, Rpl23a, Rpl27, Rpl27a, Rpl28, Rpl3, Rpl34, Rpl35a, Rpl4, Rplp1, Rps28, Rps29, Rps5, Rps7, Rsrp1, Rwdd2a, S100b, Scd2, Scg5, Sdc4,
Sdhb, Sec23a, Selenom, Selenop, Sgk1, Shisa4, Skp1, Slc25a11, Slc25a4, Slc30a3, Slc4a10, Slco1a4, Smim48, Snrnp27, Snx2, Acat2, Sparcl1, Srp14, Srp54a, Srsf5, Ssr3, Stmn3, Synpr, Taf9-ps, Tmem147,
Tob1, Tox3, Tppp3, Tpt1, Trf, Tshz1, Ttr, Ubxn1, Uchl1, Uqcrb, Uqcrc2, Uqcrh, Vdac2, Vdac3, Vsnl1, Wdr83os, Xist, Xkr4, Ypel3, Ypel5, Ywhaz

Down-regulated or lower (329):
Pgbd5, Dusp6, Atp2a2, Rapgef2, Rpl10, Hspa1a, Stmn1, Pom121, Xbp1, Zic1, Calr, Pcdh8, Zcchc18, Cap2, Ppp1cc, Dync1h1, Rogdi, Shank3, Gpm6b, Ap1s1, Olfm1, B230337E12Rik, Maged1, Psap, Mtch1, Rbbp7,
Herpud1, Unc80, Rab7, C330006P03Rik, Mast3, Stip1, Clstn1, Abca8a, Cplx2, Ap2m1, Tent4b, Pi4ka, Hspa1b, Pde2a, Arc, Sowahb, Cx3cl1, Rnf145, Rps16-ps2, Cacna2d3, Cox6a1, Rab6a, Ago2, Tbcb, Nrn1,
Hsp90aa1, Abr, Clip3, Eef2, Galnt9, Zfp365, Eif4a1, Hpf1, Sik2, Hnrnph1, Tmbim6, Noct, Dynlrb1, Snx3, Exph5, Fam107a, Rap1gap2, Scn1b, Ptgs2, Mt3, Stt3b, Kif5a, Srsf7, Rps18-ps6, Ubc,
Magee1, Rgs7bp, Pafah1b1, Avp, Tuba4a, Calm2, Jdp2, Pdxp, Pdia3, Dnajb5, Eif1, Slc17a7, Phf23, GM20253, Mrfap1, Ier5, Manf, Chordc1, Fbxl16, ADSS, Snu13, Ank, Sorl1, Hnrnpll, Snrpn,
Tmem178, Tuba1b, Hsph1, Osbpl8, Rxrb, Sf1, Hdac5, Chst1, Chn1, Pcp4, Plpp3, Gnb2, Ptma, Atp6v0e2, Gabra6, Cyfip2, Akirin1, Eif5a, Iqschfp, Kif3c, Slc2a1, Sptan1, Arpp21, Fscn1, Kctd13,
Selenow, Tsc22d1, Atp5f1e, Wipf3, Hspa5, Rgs4, Apbb1, Pmch, Adcy1, Pcsk1n, Jph4, Egr3, Stx1a, Nptx1, Egr1, Dstn, Rtn3, Tcp1, Ndrg2, Sbk1, Dio2, Enc1, Rtl8a, Ccp110, Slc2a3,
Ahsa2, Eef1a1, Thy1, Amph, Cltc, Plk2, Tmsb4x, Dusp5, Pvalb, Gm13430, Nr4a2, Glyr1, Ywhah, Atp6v0d1, Slc3a2, Rgs8, Zbtb11, Sqstm1, Hspa8, Clu, Rgs2, Naca, Apoe, Slc12a5, Eno1b,
Sybu, Gpi1, Kcnab2, Cnih2, Arl6ip5, Actr3b, Cbx6, Cfl1, Hnrnpc, Mtcl1, Ddn, Tpm4, Sdf2l1, Tspan7, Ngef, Hexim1, Bdnf, Mtmr4, Dennd11, Slc24a3, Hpcal4, Stum, Nuak1, Chgb, Ppp1r1b,
P4ha1, Gm5526, Cyp46a1, Prkar1b, Dusp14, Vamp2, Naa50, Nme1, Tamalin, Rab15, Nckap1, Syn1, Qrich1, Lingo1, Nsg2, Ppp1r3c, Aplp1, Arpp19, Tspan5, Pld3, Bhlhe40, Pkm, Cct5, Ccng2, Mmd,
Pde1b, Gabrb1, Banp, Lzts3, Eef1a2, Clk1, Dnajb1, Slco1c1, Vip, Psmc4, Rps2, Hycc2, Dek, Gprasp1, Neurod1, Tspan3, Rims1, Cryab, Camk2n1, Zswim6, Septin5, Syt13, Senp3, Ythdc1, Igsf8,
Phyhip, Nr4a3, Snord47, Nab2, Mlf2, Tkt, Tspan13, Itpr1, Slc9a6, Ncald, Khdrbs3, Atp1a1, Ywhae, AY036118, Hsp90ab1, Baalc, Gm6788, Celf5, Arpc5, Vxn, Btbd8, Rps15, Rpn1, Klf10, Hspb1,
Ndrg4, Psmc5, Atp5mk, Eno2, Skil, Lin7a, Josd1, Amd1, Dnaja1, Ina, Fosl2, Coxfa4, Hspd1, Hpca, Diras2, Ppp3ca, Prkcb, Fsd1, Erdr1x, Hsp90b1, Rock2, Zbtb18, Ppme1, Scg2, Matr3,
Pdp1, Nt5dc3, Frmd6, Clptm1l, Necap1, Dhx15, Scg3, Cacybp, Hivep2, Ncdn, Vcp, Atp2b2, Btaf1, Snap47, Dnm1, GM19558, GM19420, Osbp, Ldha, Smim13, Gfod1, BC094435, Cnbp, Mrps18a, Ctnnb1,
Slc39a10, Cadps2, Prickle2

Gene list: ubiquinol 9962735 mouse GSE15129 sample 3453
Study: GSE15129
